# Compendium Promoter-Centered Long-Range Types GSE86189 1

Organism: Homo sapiens
Source: Enrichr library RNAseq Automatic GEO Signatures Human
Set type: genes differentially expressed between conditions of a GEO RNA-seq study

Up-regulated or higher (250):
ANKRD18A, ATP2B4, RP11-124L9.2, FILIP1L, ATP10B, RP11-1023L17.1, C4orf36, RP11-701H24.9, ZNF322, RPAP2, TIMP3, RP11-226E21.4, GPR137C, TET2, PRKG1, ODF2L, ADGRF1, COL4A5, ZNF322P1, RAB3B, NRCAM, ADAM32, CCDC186, ANK2, BMS1P1,
SEMA6D, RP11-119H12.4, REL, VPS13B, SOD2, PRTG, CCDC144A, TAS2R4, NEGR1, ZNF365, CLCN5, SNTG2, MOK, ATP8B1, ACSM2A, MUC16, GNRHR2, PGAP1, SLC5A3, SPDYE1, CYP3A5, ZNF445, BLTP1, PCDHA4, SHC4,
CYSLTR1, CCDC30, TMEM182, RAB11FIP1P1, VPS13C, ASB3, SDK2, UTY, MORC4, PRR11, CPLANE1, SBSPON, LAMB1, XAF1, HNRNPA1P54, RET, KCNC4, SLC1A4, APOL6, DSP, AKAP9, TBC1D32, NPIPB4, SPDYE16, FSIP2,
POLR2J3, RPL7P11, FAT1, FBXO15, EFCAB11, NECAB1, STK33, SULT1B1, CEP126, CACNA2D2, ZNF292, ZNF780B, ZNF519, ZNF493, DDX3P1, TCAF1, FBN3, ZNF605, LETM2, NRXN1, CCDC125, KCNG3, FAM241A, TAMM41, ZNF37A,
ZNF670-ZNF695, FAR2P1, KIT, AKR1B15, SZT2, TMEM45A, ANXA13, CSPG4P12, BOD1L1, RP11-216M21.1, ORC4, LRRC37A4P, ASTN2, TNFRSF19, DGKH, PGM5P2, TIGD1, SNURF, ATP9B, POTEC, MYLK3, RP11-520B13.8, CCDC180, LMLN, ANKRD18CP,
UFL1, RBM41, DLGAP1, SEMA5B, ANKRD36, MLYCD, NEK5, PCDH11X, FAM47E, MAK, SUMF1, WTIP, HLA-DQA1, GOLGA2P5, SPTLC3, SPDYE2, KLRD1, ALG10B, BLOC1S6, TRANK1, THSD4, ABCA9, ADAMTSL3, SYNE2, PARP15,
WFDC1, SNX18P3, NFASC, ZNF730, ZSCAN30, KIAA1328, LAMP2, CENPC, SLFN5, SPDYE3, ADGRV1, MARCHF1, TRAPPC3L, HMCN2, B4GALNT2, CFLAR, STAG3, KPNA5, ANKRD20A19P, CCDC57, FCRL5, ZNF91, ZNF721, CLEC2D, ANKRD36B,
OPHN1, A2M, ZNF117, CSMD2, CCDC171, ANKRD18B, CLN5, TEX9, CYP46A1, ZNF92, APOL4, CNKSR3, WDPCP, REV3L, TMEM165, CCDC144BP, SCD5, TMEM212, ZNF471, CCDC88A, ARHGAP15, LRRC37A3, ZNF33B, RP11-307A17.2, MIPOL1,
ANKRD12, GPC3, SSTR2, JAKMIP2, RPS6KA5, OBSCN, GSTO2, NEDD4, POTEI, VWDE, FRK, KMT2A, CAP2P1, CCDC122, FAM228B, UNC80, CDH1, OLA1P3, ZNF708, IDS, PCDH7, ABCC9, ZNF43, CENPF, SPDYE5,
BAZ2B, MAB21L3, GSTM2, TIPE3, ACSF3, SLC35A3, CACNA1A, GDF11, DIP2C-AS1, NOPCHAP1, CFAP69, ZNF138, KYNU, INTU, TMEM254, TMEM106B, ZNF33A, KMT2C, EYS, LRP2, CFAP54, MTRFR, RNF213, ZNF85, MAGI2

Down-regulated or lower (250):
SMS, RFLNB, POU5F1, RANBP1, RPL23, TLE5, TPT1, TPM3, TXN, GLRX5, ACTA1, BAP1, H3C12, PGAP6, GATAD2A, ODC1, HSBP1, CSNK1G2, CSTB, H2BC9, BOD1, RNF5, ENSA, TUNAR, MRPS15,
TAF13, PSMC5, FTH1, TMEM183A, LSM4, UBE2E3, BEX3, DMKN, TFDP1, TIMCC, SEPHS1, BEX1, NRSN1, YBX1, TUBB2A, ZBTB40, PEBP1, SRP9, FBXO45, TDP2, GIT1, CERS2, WSB2, SORBS3, IRS4,
C11orf24, PSMD12, NR5A2, RIOK1, MDFI, POLR2F, SPRY4, ACTB, MAPRE1, ARRB1, MORF4L1, FOXM1, NOL7, RRAS2, TOMM6, MAX, TRIB2, HNRNPAB, ETV4, CTC-432M15.3, RNF7, H4C9, NIPA2, RAP2B, NT5DC2,
RPS12, PCGF2, NACC1, PRMT1, PDE4B, MLX, PDCL3, STX4, TMSB10, C11orf98, HMGN3, PSMC3, OST4, USB1, CYB5B, EBNA1BP2, RPL35, TPM4, WASF1, TMED2, GAP43, TAGLN, SLIRP, RBM15B, AC004057.1,
NCK2, H2BC7, MEA1, COPS9, PLK2, WBP11, UQCRH, SMG5, RPS26, E2F4, MAPKAP1, GNG5, DUSP7, CLIC1, MAF1, NKX1-2, EI24, RPL23A, PPIA, NUAK1, H2AC13, PPP1CC, RAB34, GPS2, ELOF1,
CHMP4B, XPO6, ELOB, TNIP2, HIGD1A, GGCT, SRP14, DYNLL2, PDAP1, CTDSPL, LRAT, GOLGA7, AP2M1, H2BC4, BRK1, HMOX1, FABP5, IRAK1, KRT18, PDCD10, FAM222B, CALM3, S100A10, TMA7, SOCS3,
GTF3C6, SHC1, UGDH, REXO4, RAP1A, GNPDA1, TTC9, SAE1, ADIPOR1, ACAT2, PEA15, CDK2AP1, PRELID1, ILRUN, UBE2Q1, SKP2, DBI, UBE2V1, NUDC, NUTF2, LSM3, FKBP3, IDI1, H1-5, RAB15,
FTL, SRF, HSPE1, APELA, H3-3A, PSME3, H2AC17, RPS14, SNN, NDUFA8, COTL1, SZRD1, PIK3R2, TRBC2, H1-2, CDC123, RBM38, H4C5, UCHL1, MYBL2, CASP3, ERRFI1, NME1, ACOT7, POLDIP2,
SENP3, PSMG1, AK4, WDR46, MID1, CDKN1A, CYCS, SUMO3, N4BP3, PARK7, MYL9, ARL3, CCNE1, RAN, GNB1, TRAF7, SRSF9, ATP6V1C1, SRM, ATF4, ARPC2, RPS17, POMP, UBAP1, H2AZ1,
EIF5A, TOMM22, SLC25A39, CXXC5, DNAJC8, GID8, H3C2, MRFAP1, MAL2, H4C8, CHRAC1, RPS2, GNA12, HMGN1, SUPT4H1, DAXX, H4C2, SAFB2, SCAMP5, GPATCH4, AIDA, PET117, MICOS10, PSMD2, RRM2B

Study: GSE86189
